Gene set: CRCGN015_MCF10A.TP53.M_24H:D07
Species: Homo sapiens
Database: Harmonizome dataset Carcinogenome Chemical Perturbation Carcinogenicity Signatures
Description: 2,4-dinitrotoluene 99.96 um perturbation at 24 h in MCF10A.TP53.M (Carcinogenome)
Set type: small molecule perturbation
Association: gene-small molecule perturbation associations by differential expression of gene following small molecule perturbation
Measurement: gene expression by L1000 assay

Increased expression (10):
ABCC5, INPP4B, GET1, IGHMBP2, CENPE, MAP2K5, SATB1, CCNA1, SQOR, MELK

Decreased expression (20):
- SLC5A6 (solute carrier family 5 member 6)
- PCNA (proliferating cell nuclear antigen)
- AKR7A2 (aldo-keto reductase family 7 member A2)
- VDAC1 (voltage dependent anion channel 1)
- NVL (nuclear VCP like)
- TMEM230 (transmembrane protein 230)
- COTL1 (coactosin like F-actin binding protein 1)
- NGRN (neugrin, neurite outgrowth associated)
- SNRPB2 (small nuclear ribonucleoprotein polypeptide B2)
- PANK2 (pantothenate kinase 2)
- AKR7A3 (aldo-keto reductase family 7 member A3)
- PRSS23 (serine protease 23)
- FBXO28 (F-box protein 28)
- ITPA (inosine triphosphatase)
- STXBP2 (syntaxin binding protein 2)
- PIH1D1 (PIH1 domain containing 1)
- NXT1 (nuclear transport factor 2 like export factor 1)
- MAVS (mitochondrial antiviral signaling protein)
- GNA13 (G protein subunit alpha 13)
- RBBP9 (RB binding protein 9, serine hydrolase)
